# CPC015 A375 6H-thiothixene-10.0

Organism: Homo sapiens
Source: Enrichr library LINCS L1000 Chem Pert
Set type: genes differentially expressed after treatment with a drug or compound
Resource: https://clue.io/

Up-regulated or higher (73):
PTPRF, IGHM, BMP10, ARIH1, CREBBP, FPGS, BLNK, C2CD5, ELK1, INVS, SLC14A2, ASAP3, GAPDH, ADAM11, CTF1, DICER1, CA12, ELOB, EPOR, BLOC1S1, DMWD, RNF34, MIF, ADAR, DSG2,
GYS1, LHFPL6, HSD17B11, NRTN, MAIP1, AMOT, JPT2, CPN2, CYP51A1, BCL11A, ABAT, CACNB1, STX1A, CDC14A, HSPH1, CCDC144A, SNCA, HESX1, CCL25, APOE, ASRGL1, MAP2K2, NOTCH1, PROM1, MTMR7,
FRZB, PLS1, SMC1A, BCL6, GRID2, APBA1, DKK3, AAGAB, XK, ANKMY1, PTK2B, TM4SF1, TNFRSF11A, NAXD, TANC2, AGRN, ALG12, ARID1A, LDB1, IL17RC, TALDO1, CLDN15, C1orf35

Down-regulated or lower (24):
ASXL2, MROH9, MYO1F, CDC14B, APOC4, ASGR2, CALU, IFT122, HMOX1, ENPP1, EBAG9, PTPRK, CAPZA2, OGT, ATOX1, DNASE1L1, BCLAF1, TRIM3, UTP25, LPGAT1, TP53BP2, BRCA2, ATRX, FKBP14
